# CRCGN014_HEPG2_24H:H01

Organism: Homo sapiens
Source: Harmonizome dataset Carcinogenome Chemical Perturbation Carcinogenicity Signatures
Set type: small molecule perturbation
Association: gene-small molecule perturbation associations by differential expression of gene following small molecule perturbation
Measurement: gene expression by L1000 assay

vinyl acetate 41.2 um perturbation at 24 h in HEPG2 (Carcinogenome)

Increased expression (15):
PNKP, CHN1, RPL39L, CBR3, ADRB2, HOXA10, NR1H2, GARRE1, SNAP25, LPAR2, CHEK2, MAP7, NPY, MAPKAPK5, PDLIM1

Decreased expression (13):
LDHD, ZNF586, MRPS2, HERPUD1, PPP2R5E, FASTKD5, PECR, TLR4, PAEP, SPINK1, EDEM1, PADI3, POLG2
